Organism: Homo sapiens
Source: Harmonizome dataset Tahoe Therapeutics Tahoe 100M Perturbation Atlas
Set type: drug perturbation
Association: gene-drug perturbation associations by differential expression of gene following drug perturbation
Measurement: gene expression by RNA-seq

Increased expression (70):
EFNA5 TRIO FNDC3B PLOD2 FMN1 ITGB1 VCL MAML3 HSP90AB1 IGFBP3 TENM3 SERPINE1 ZFAND3 AKT3 CANX FN1 POTEF RBM39 RORA RPS19 UBE2E2 FTL IGF2BP2 RPLP1 GRB10
CTNNA1 LIMCH1 NF1 TAF15 JMJD1C DOCK5 FTH1 PRELID2 TMSB10 OXSR1 NFAT5 RTN4 KMT2E NAMPT CDH13 PPFIBP1 BBX GBE1 KMT2C AKAP13 RBM25 ENO1 NLGN1 ARID1B FAT1
LOC112694756 PGK1 IMMP2L DCBLD2 PALM2AKAP2 UBR5 TRA2A NRG3 PARD3 P4HA1 GOLGA4 PDE10A KDM3A ABTB2 SRPK2 ACTG1 SETD5 PABPC1 RPL23 DST

Decreased expression (55):
GAPDH, ERO1A, EGFR, NDRG1, PKM, GPC6, VIM, POLR2A, DSCAM, CXCL8, MT2A, TMTC2, SMYD3, USP34, PTMA, STC1, ANXA2, HSP90B1, ZNF292, EEF2, CALM1, ADAM10, RPS27A, NUP58, ACTN4,
CCNI, ZBTB20, RPS12, ARHGEF12, ASPH, GPRC5A, LDHA, PRRC2C, SEMA3A, WAC, AGAP1, RPS3, RICTOR, SLC2A3, HNRNPA2B1, RLF, SLC38A1, UBC, CD55, LSAMP, HSP90AA1, PDE4D, ANKRD11, MYH9, TPT1,
HSPA5, RPL31, RBPJ, RACK1, PTK2

Gene set: Fenofibrate_NCI-H596
Fenofibrate perturbation in NCI-H596 cell line (Tahoe Therapeutics)
